# RDH11

Organism: Homo sapiens
Source: CM4AI KOLF21J CRISPRi Gene Perturbation Atlas, Harmonizome

Up-regulated genes (260):
APLF, C3orf62, C1QTNF9B, MAGED4B, TEKT5, PSG2, PCDHB11, PSORS1C2, SLC49A3, CTXND2, MED9, SIGLEC11, C11orf97, SPNS3, SPINT1, UCN, THBS3, ANO2, KCNE4, PALS2, MBOAT7, HSD3B7, AKAP8L, WDR38, CPA5,
CEACAM21, RFPL3, HSD17B6, C19orf18, CNTF, P3H2, TSPAN8, AIPL1, MMP16, DNASE1L2, CCNI2, ASTL, WDR35, OR51M1, DBX2, MYBPC3, CDKN2B, SPDEF, MYOM3, HORMAD1, CSRP3, GGTA1, SLC9A3, SLC10A5, ICAM2,
NOBOX, PRLH, CFAP107, GP1BB, OSBPL9, FRK, ZFP82, KRT222, MS4A18, FOXP3, CCN3, CHMP2A, CLEC18A, EDN2, ARL14EPL, SYNJ2, RIIAD1, CCL17, LAX1, MCHR2, PLAUR, CD28, HSF4, TP53TG5, BTG4,
MAP4K3, PCDHA11, PSG8, ZSCAN4, PLA1A, SEMA3G, GPRC5A, NR1I3, RXFP1, TWF2, ATOH8, PCDHGC5, ZNF705D, SDR9C7, CEACAM8, USH1G, PLAAT2, NIM1K, ARL5C, LY6G6D, HTR2A, ZPLD1, ZNF541, SCNN1D, NT5DC4,
PCDH12, TXNDC8, SPDYC, LIPC, INSRR, PATE2, SP7, UMODL1, SLC28A3, IP6K3, GPD1, KLHL41, NEUROG3, SLC16A12, XCL1, SPAM1, SLCO4C1, RIMBP2, LY6S, HCRTR1, FOXE3, KLK6, CHODL, DOK7, NPAT,
GATC, CDHR5, HRCT1, CST9, HES4, GK3, RFX4, GPR84, TNNI2, PHTF1, ARL2BP, SLC45A2, ERICH6, PSAPL1, LGR5, CXorf58, CNTNAP4, KRT80, LIPH, MAS1, HKDC1, TRIM75, RBM20, CRTAP, HES7,
NRROS, MTNR1B, ITK, SLC8B1, GPAA1, GNG7, PLEKHS1, AACS, NUTM2D, GRIN2C, WDR87, ADAM29, MBD4, RGL3, TAS2R19, CHRNA5, GATA4, SLFN12L, RAB41, OLFML1, TTLL6, PPP1R3A, CTXN3, CD80, POMZP3,
PPFIA1, PODNL1, GSC, CAMK2B, ANKRD34A, PIGT, SORT1, MUC17, MAB21L1, GDF9, SAXO3, CASTOR2, FAM209A, FRMPD2, VXN, FAM177A1, SNX9, TUBAL3, NLRP2, CFHR3, SLC17A9, TPO, SNRPA1, RSPH10B, ANKRD62,
RPSA2, ASGR2, FAM81B, C20orf202, CEBPG, TMEM179, SPATA31F3, CTIF, TMPRSS4, ENAM, ABCA6, MSRB3, ST18, CSF1R, PHGR1, IRX5, EBF2, TAS2R1, SPIDR, PITRM1, AICDA, APOL3, CYP1A1, DNAJC15, KIF20A,
HGFAC, OLFML3, P2RX6, ZEB2, SPATA4, SPATA25, SMIM31, CRYBB2, AMPD1, EIF4E1B, PNOC, ENTPD3, SLC12A3, VTI1B, SERPINB7, VCX3A, TMEM151A, TBC1D3I, TYK2, DKK1, LUZP4, FBP2, OR51I1, DHRS9, NKAIN3,
SCD, OXLD1, MISP, GNS, KLHL6, CXCR4, RGS8, KLF4, CLEC4D, TEX53
